Set: BRD-K53780220_N-((1H-benzo[d]imidazol-2-yl)methyl)-2-morpholino-9-(thiophen-3-yl)-9H-purin-6-amine_PC3_24.0_h_10.0_um
Species: Homo sapiens
Database: Harmonizome dataset LINCS L1000 CMAP Signatures of Differentially Expressed Genes for Small Molecules
Set type: small molecule perturbation
Association: gene-small molecule associations by differential expression of gene following small molecule perturbation
Measurement: gene expression by L1000 assay

Increased expression (79):
CHGB PHLDA1 ACTA2 FHL1 SFRP4 DEFA4 ANOS1 COL11A1 ID3 PMAIP1 DSP GATAD1 AGR2 ADD3 IFI27 PCBP2 1060P11.3 CD24 PLS3 MAFB PLPPR4 DACH1 THBS2 DLC1 ASPN
DCN EIF4A1 SFN GPNMB ID1 C6orf62 HOPX SERPINA1 PRAME FXYD3 ROBO1 PERP PRR7 TAGLN DKK3 CSTA PTGER4 FEZ1 CDH1 SULF1 TYROBP OLFM4 DPYSL3 PRKCI KRT5
POSTN SGK1 NGRN OAT IFITM1 INHBA NR4A3 G0S2 EREG GADD45A LUM TCF4 ALDH5A1 CADM1 SERPINI1 LGR5 MMP12 HCAR3 CXADR SLC35A3 STK10 EPCAM SPEN NR4A2 NR4A1
STC1 WIF1 C5AR1 CXCL13

Decreased expression (42):
- AKR1B10 (aldo-keto reductase family 1 member B10)
- ATP1B1 (ATPase Na+/K+ transporting subunit beta 1)
- CCNA2 (cyclin A2)
- CD164 (CD164 molecule)
- CDC25B (cell division cycle 25B)
- CLTC (clathrin heavy chain)
- ECI2 (enoyl-CoA delta isomerase 2)
- EZR (ezrin)
- FUS (FUS DNA/RNA binding protein)
- GLOD4 (glyoxalase domain containing 4)
- IMPA2 (inositol monophosphatase 2)
- ITGA6 (integrin subunit alpha 6)
- KCNN4 (potassium calcium-activated channel subfamily N member 4)
- KRT7 (keratin 7)
- LBR (lamin B receptor)
- MAPKAPK2 (MAPK activated protein kinase 2)
- MGLL (monoglyceride lipase)
- MYBPC1 (myosin binding protein C1)
- NUCKS1 (nuclear casein kinase and cyclin dependent kinase substrate 1)
- PHB1 (prohibitin 1)
- POLE2 (DNA polymerase epsilon 2, accessory subunit)
- PSMD3 (proteasome 26S subunit, non-ATPase 3)
- RBPJ (recombination signal binding protein for immunoglobulin kappa J region)
- REXO2 (RNA exonuclease 2)
- RNPS1 (RNA binding protein with serine rich domain 1)
- RPS6KA1 (ribosomal protein S6 kinase A1)
- SERPINB9 (serpin family B member 9)
- SFRP1 (secreted frizzled related protein 1)
- SLC16A3 (solute carrier family 16 member 3)
- SLC35F2 (solute carrier family 35 member F2)
- SOX9 (SRY-box transcription factor 9)
- STAP1 (signal transducing adaptor family member 1)
- TBL1X (transducin beta like 1 X-linked)
- TES (testin LIM domain protein)
- TIMM9 (translocase of inner mitochondrial membrane 9)
- TRAPPC3 (trafficking protein particle complex subunit 3)
- TWF2 (twinfilin actin binding protein 2)
- UAP1 (UDP-N-acetylglucosamine pyrophosphorylase 1)
- USP22 (ubiquitin specific peptidase 22)
- VAPA (VAMP associated protein A)
- YBX3 (Y-box binding protein 3)
- ZFP36L1 (ZFP36 like 1 zinc finger CCCH-type)
